Organism: Homo sapiens
Source: Enrichr library LINCS L1000 Chem Pert
Set type: genes differentially expressed after treatment with a drug or compound
Resource: https://clue.io/

Up-regulated or higher (41):
ASPN, CCL18, DKFZP434A062, FADS1, ING1, ATP9A, SMNDC1, EDA, CDK16, ADH5, ADCY2, GAPDH, GYS1, GATA3, H4C4, AMDHD2, PPP2R5D, CNDP2, DPT, ACSBG1, AP3S2, CCL25, ATP2B1, ASRGL1, ADSS2,
KAT6A, ASPH, C2CD5, PDE4DIP, FGA, APEH, AKAP13, TAX1BP1, APOOL, CLEC4A, INF2, PTK2B, BCL10, IL17RB, CCND2, AP1S1

Down-regulated or lower (27):
ADRA1A, AHCYL2, AP1M2, ASGR1, ASXL2, BAG3, CADM4, CDC40, CHRNA5, DHRS2, DKC1, DNAJC1, DNAJC4, DNASE1L1, EED, FKBP4, HLTF, HSPH1, ITIH4, LHX1, MBD3, MELK, PFKL, PMEPA1, SNHG20,
TUBB6, ZNF91

Gene list: CPC004 MCF7 6H-rottlerin-10.0
